Organism: Homo sapiens
Source: Enrichr library LINCS L1000 Chem Pert
Set type: genes differentially expressed after treatment with a drug or compound
Resource: https://clue.io/

Up-regulated or higher (6):
- CA12 (carbonic anhydrase 12)
- CDH1 (cadherin 1)
- FAM13A (family with sequence similarity 13 member A)
- LXN (latexin)
- SRGN (serglycin)
- TFRC (transferrin receptor)

Down-regulated or lower (2):
- ANXA3 (annexin A3)
- MARCKS (myristoylated alanine rich protein kinase C substrate)

Gene set: LJP008 A549 24H-JW55-1.11
